# CRCGN017_MCF10A.WT.HP_24H:G16

Organism: Homo sapiens
Source: Harmonizome dataset Carcinogenome Chemical Perturbation Carcinogenicity Signatures
Set type: small molecule perturbation
Association: gene-small molecule perturbation associations by differential expression of gene following small molecule perturbation
Measurement: gene expression by L1000 assay

sirolimus 10.0 um perturbation at 24 h in MCF10A.WT.HP (Carcinogenome)

Increased expression (68):
- TCFL5 (transcription factor like 5)
- PTGS2 (prostaglandin-endoperoxide synthase 2)
- SLC37A4 (solute carrier family 37 member 4)
- ZNF586 (zinc finger protein 586)
- IGF2BP2 (insulin like growth factor 2 mRNA binding protein 2)
- MAPKAPK5 (MAPK activated protein kinase 5)
- NUCB2 (nucleobindin 2)
- GRB10 (growth factor receptor bound protein 10)
- ZNF587 (zinc finger protein 587)
- FHL2 (four and a half LIM domains 2)
- TXNRD1 (thioredoxin reductase 1)
- ACAA1 (acetyl-CoA acyltransferase 1)
- STX1A (syntaxin 1A)
- DUSP4 (dual specificity phosphatase 4)
- CCL2 (C-C motif chemokine ligand 2)
- ZNF134 (zinc finger protein 134)
- SLC75A1 (solute carrier family 75 member 1)
- ZNF587B (zinc finger protein 587B)
- SQSTM1 (sequestosome 1)
- HMGA2 (high mobility group AT-hook 2)
- TM9SF3 (transmembrane 9 superfamily member 3)
- MYC (MYC proto-oncogene, bHLH transcription factor)
- P4HA2 (prolyl 4-hydroxylase subunit alpha 2)
- SCCPDH (saccharopine dehydrogenase (putative))
- TMEM147 (transmembrane protein 147)
- RBKS (ribokinase)
- PYGL (glycogen phosphorylase L)
- GLRX (glutaredoxin)
- HGSNAT (heparan-alpha-glucosaminide N-acetyltransferase)
- FIS1 (fission, mitochondrial 1)
- NDUFAF3 (NADH:ubiquinone oxidoreductase complex assembly factor 3)
- CHIC2 (cysteine rich hydrophobic domain 2)
- TGFBR2 (transforming growth factor beta receptor 2)
- SQOR (sulfide quinone oxidoreductase)
- SPRY2 (sprouty RTK signaling antagonist 2)
- KLHL21 (kelch like family member 21)
- PUS7 (pseudouridine synthase 7)
- SLC39A14 (solute carrier family 39 member 14)
- FNDC3B (fibronectin type III domain containing 3B)
- SLC11A2 (solute carrier family 11 member 2)
- FOSL1 (FOS like 1, AP-1 transcription factor subunit)
- POLD4 (DNA polymerase delta 4, accessory subunit)
- ABHD14A (abhydrolase domain containing 14A)
- PRAF2 (PRA1 domain family member 2)
- LPGAT1 (lysophosphatidylglycerol acyltransferase 1)
- CHMP2A (charged multivesicular body protein 2A)
- RBFA (ribosome binding factor A)
- TFF3 (trefoil factor 3)
- EFEMP2 (EGF-like fibulin extracellular matrix protein 2)
- PKM (pyruvate kinase M1/2)
- CTSL (cathepsin L)
- ZNF783 (zinc finger protein 783)
- ABCC5 (ATP binding cassette subfamily C member 5)
- DEFA3 (defensin alpha 3)
- VKORC1 (vitamin K epoxide reductase complex subunit 1)
- DVL1 (dishevelled segment polarity protein 1)
- GAA (alpha glucosidase)
- CHMP4B (charged multivesicular body protein 4B)
- ATRAID (all-trans retinoic acid induced differentiation factor)
- RPH3AL (rabphilin 3A like (without C2 domains))
- CNPY3 (canopy FGF signaling regulator 3)
- LRP10 (LDL receptor related protein 10)
- PIGN (phosphatidylinositol glycan anchor biosynthesis class N)
- CNPY2 (canopy FGF signaling regulator 2)
- RAPGEF6 (Rap guanine nucleotide exchange factor 6)
- TEX264 (testis expressed 264, ER-phagy receptor)
- PPP1R13B (protein phosphatase 1 regulatory subunit 13B)
- ZNF544 (zinc finger protein 544)

Decreased expression (76):
KRT14, LAP3, NSDHL, TES, PRPF4, HSPA8, MSMO1, ANKRD10, PRR15L, CIAPIN1, TSC22D3, PPP2R5E, ARID4B, NGRN, ALDOC, INSIG1, SESN1, SGK1, EOLA1, HSD17B11, PSIP1, PDCD10, MRPL49, HS2ST1, ITGAE,
SUCLA2, DHX8, ZCCHC10, TRIB3, PRKAR2B, DDIT4, SLC31A1, ATG4A, SLC25A5, RTCB, TJP2, SLC15A2, EPN3, VPS33B, CNOT1, FMR1, CD58, CCNC, IFIT3, PSMD5, MAFB, CYCS, TNFAIP8L2-SCNM1, SLC31A2, SYBU,
PLAAT2, FKBP15, WASHC4, TLR7, PIK3R3, BAD, TCN2, DNAJA1, MEIS1, MMADHC, RPS6KA4, CDC40, PLEKHS1, RIC8B, STAP2, IDI1, CAPN1, PGAM4, SPRR1A, NOTCH1, PSRC1, TAF2, MMP10, CAAP1, PLXNB2,
KLF10
